Gene list: CRCGN015_MCF10A_48H:M04
Species: Homo sapiens
Database: Harmonizome dataset Carcinogenome Chemical Perturbation Carcinogenicity Signatures
Description: dimethyl hydrogen phosphite 100.3 um perturbation at 48 h in MCF10A (Carcinogenome)
Set type: small molecule perturbation
Association: gene-small molecule perturbation associations by differential expression of gene following small molecule perturbation
Measurement: gene expression by L1000 assay

Increased expression (1):
HBA1

Decreased expression (5):
YME1L1, ANXA3, WAC, ZNF394, MTPAP
